Gene list: CPC002 HA1E 24H-ha-1004-10.0
Species: Homo sapiens
Database: Enrichr library LINCS L1000 Chem Pert
Set type: genes differentially expressed after treatment with a drug or compound
Resource: https://clue.io/

Up-regulated or higher (62):
- PTMA (prothymosin alpha)
- KCNK5 (potassium two pore domain channel subfamily K member 5)
- ACOX1 (acyl-CoA oxidase 1)
- CALY (calcyon neuron specific vesicular protein)
- PTPN21 (protein tyrosine phosphatase non-receptor type 21)
- DYNC1LI2 (dynein cytoplasmic 1 light intermediate chain 2)
- KDM4A (lysine demethylase 4A)
- HUS1 (HUS1 checkpoint clamp component)
- GATA3 (GATA binding protein 3)
- CMAS (cytidine monophosphate N-acetylneuraminic acid synthetase)
- NPEPL1 (aminopeptidase like 1)
- ATP6V0A2 (ATPase H+ transporting V0 subunit a2)
- SYNRG (synergin gamma)
- RPAIN (RPA interacting protein)
- GAR1 (GAR1 ribonucleoprotein)
- P2RY13 (purinergic receptor P2Y13)
- NRG1 (neuregulin 1)
- TG (thyroglobulin)
- MRM2 (mitochondrial rRNA methyltransferase 2)
- IGHM (immunoglobulin heavy constant mu)
- IGF1R (insulin like growth factor 1 receptor)
- MOG (myelin oligodendrocyte glycoprotein)
- DYNLT3 (dynein light chain Tctex-type 3)
- IMPG1 (interphotoreceptor matrix proteoglycan 1)
- ALG8 (ALG8 alpha-1,3-glucosyltransferase)
- KLHL26 (kelch like family member 26)
- DPT (dermatopontin)
- KARS1 (lysyl-tRNA synthetase 1)
- PTPRF (protein tyrosine phosphatase receptor type F)
- TAPBPL (TAP binding protein like)
- CTNNAL1 (catenin alpha like 1)
- DEFB1 (defensin beta 1)
- PHKA1 (phosphorylase kinase regulatory subunit alpha 1)
- CTSL (cathepsin L)
- COPS7B (COP9 signalosome subunit 7B)
- ANAPC5 (anaphase promoting complex subunit 5)
- PRPF18 (pre-mRNA processing factor 18)
- CPD (carboxypeptidase D)
- CASP1 (caspase 1)
- REEP4 (receptor accessory protein 4)
- SNX11 (sorting nexin 11)
- ITGA2B (integrin subunit alpha 2b)
- PCNA (proliferating cell nuclear antigen)
- TJAP1 (tight junction associated protein 1)
- ASPN (asporin)
- HUNK (hormonally up-regulated Neu-associated kinase)
- ADAP1 (ArfGAP with dual PH domains 1)
- DTNA (dystrobrevin alpha)
- NR3C1 (nuclear receptor subfamily 3 group C member 1)
- SEC63 (SEC63 protein translocation regulator)
- HAVCR1 (hepatitis A virus cellular receptor 1)
- CD24 (CD24 molecule)
- KIF22 (kinesin family member 22)
- PIP4K2A (phosphatidylinositol-5-phosphate 4-kinase type 2 alpha)
- PRR16 (proline rich 16)
- RAD50 (RAD50 double strand break repair protein)
- CEP76 (centrosomal protein 76)
- LDLRAP1 (low density lipoprotein receptor adaptor protein 1)
- MARS1 (methionyl-tRNA synthetase 1)
- TAFAZZIN (tafazzin, phospholipid-lysophospholipid transacylase)
- IFNA14 (interferon alpha 14)
- CYP2E1 (cytochrome P450 family 2 subfamily E member 1)

Down-regulated or lower (54):
- ACTL7B (actin like 7B)
- ACTL8 (actin like 8)
- ADCY2 (adenylate cyclase 2)
- ALPK3 (alpha kinase 3)
- ALPL (alkaline phosphatase, biomineralization associated)
- ARHGAP25 (Rho GTPase activating protein 25)
- ARHGAP26 (Rho GTPase activating protein 26)
- ARHGAP28 (Rho GTPase activating protein 28)
- ATG3 (autophagy related 3)
- BMP7 (bone morphogenetic protein 7)
- BUB1 (BUB1 mitotic checkpoint serine/threonine kinase)
- CA12 (carbonic anhydrase 12)
- CACNB1 (calcium voltage-gated channel auxiliary subunit beta 1)
- CACYBP (calcyclin binding protein)
- CBFA2T2 (CBFA2/RUNX1 partner transcriptional co-repressor 2)
- CD6 (CD6 molecule)
- CDK1 (cyclin dependent kinase 1)
- CEP72 (centrosomal protein 72)
- CHMP3 (charged multivesicular body protein 3)
- CIB2 (calcium and integrin binding family member 2)
- CLDN7 (claudin 7)
- CLPP (caseinolytic mitochondrial matrix peptidase proteolytic subunit)
- CLTA (clathrin light chain A)
- CPS1 (carbamoyl-phosphate synthase 1)
- CPS1-IT1 (CPS1 intronic transcript 1)
- DDX5 (DEAD-box helicase 5)
- DEPDC5 (DEP domain containing 5, GATOR1 subcomplex subunit)
- DLEC1 (DLEC1 cilia and flagella associated protein)
- DNAJC6 (DnaJ heat shock protein family (Hsp40) member C6)
- DNAL4 (dynein axonemal light chain 4)
- DSG2 (desmoglein 2)
- EDN2 (endothelin 2)
- EHD1 (EH domain containing 1)
- EHMT1 (euchromatic histone lysine methyltransferase 1)
- EP400 (E1A binding protein p400)
- EPB41L2 (erythrocyte membrane protein band 4.1 like 2)
- ERG (ETS transcription factor ERG)
- ERLIN1 (ER lipid raft associated 1)
- ESRRA (estrogen related receptor alpha)
- FGFR2 (fibroblast growth factor receptor 2)
- GH1 (growth hormone 1)
- GINS4 (GINS complex subunit 4)
- GSDME (gasdermin E)
- NOP14-AS1 (NOP14 antisense RNA 1)
- NOTCH1 (notch receptor 1)
- NTRK2 (neurotrophic receptor tyrosine kinase 2)
- NXT1 (nuclear transport factor 2 like export factor 1)
- RENBP (renin binding protein)
- RGS2 (regulator of G protein signaling 2)
- RNPS1 (RNA binding protein with serine rich domain 1)
- SGCB (sarcoglycan beta)
- ZNF287 (zinc finger protein 287)
- ZWILCH (zwilch kinetochore protein)
- ZWINT (ZW10 interacting kinetochore protein)
